CPC003 HA1E 24H-dactinomycin-10.0
Homo sapiens, Enrichr library LINCS L1000 Chem Pert

Set type: genes differentially expressed after treatment with a drug or compound
Resource: https://clue.io/

Up-regulated or higher (170):
ABCB9 ACAA2 ADAM17 AHCYL2 ARHGAP19 ASAP2 ATP6V0E1 BAHCC1 BCKDK BCL10 BCL6 C2CD2L CAST CCND1 CLCNKB COX7C CPA2 CRK CROCCP3 CYP1A2 DLEC1 DOCK6 DPF2 DYNC1LI2 DYRK3
EID1 EPHX2 EPS8 FAH FAM234B FERMT2 FOXM1 GNA15 GPATCH8 GPRASP3 GSAP HBB HSPA13 HSPG2 HUNK HUS1 IDS IER3 IFI44L IFNW1 IFT122 IFT81 IGF2R IGFALS IGHMBP2
IL12A IL16 IMPG1 ITCH ITGA10 ITGA2B ITGA8 ITGB3 ITGB4 ITPK1 ITPR1 ITSN1 JAK3 KAT8 KCNJ1 KCNJ5 KDM4C KDM6A KHDRBS1 KHDRBS2 KIDINS220 KIF22 KLHL26 KPNB1 KRT4
L1CAM LAMP1 LAMP2 LDB3 LDLRAP1 LILRB3 LIMK2 LMO4 MAB21L1 MAPRE3 MARS1 MECP2 MFNG MLN MPP3 MRPL24 NAP1L1 NOS2 NPAS1 NPAS2 NPBWR2 NPHS1 NPTN NR4A3 NRSN2
NRXN3 NTRK2 NUSAP1 OCEL1 OGG1 OGT OLFML2B OR2B2 P2RY2 PATJ PDE4DIP PDGFRL PGM5 PHC1 PIH1D1 PIP PIP4K2A PMP22 PODNL1 PPFIBP2 PPIA PPP1R12B PPP1R13L PPP1R15A PRAMEF11
PRPF18 PRR14 PSG3 PTMA PUS7L RBM42 RFPL3 RHOV SEC63 SIGLEC8 SLC27A3 SMC3 SMYD3 SPICE1 SPIDR SYNRG TADA3 TAF6 TAPBPL TBC1D1 TBX10 TCF12 TCTN1 TG THRA
TLE4 TMEM62 TPI1 TRAM2 TULP2 ULK2 WASHC3 WFDC8 ZBTB24 ZCCHC24 ZNF365 ZNF407 ZNF451 ZNF787 ZNF79 ZNHIT3 ZNHIT6 ZNRF4 ZP2 ZRSR2

Down-regulated or lower (200):
SPAG7, PRCP, ABCD2, GRB10, ELAC1, FKBPL, BNC2, PPIG, AKAP10, YJU2, CEP83, LST1, EML4, CD86, ACOX3, CPSF1, TBP, FKBP4, NAXD, CEP135, ERBB2, COPS8, GBX2, EGR1, FBXL12,
CCN2, GGCX, CEP85, GTF2E2, CACNB1, SLC25A14, MYL9, DKK3, SMIM8, CCNL1, EEF1D, FBXO11, CENPC, JPT2, FUT3, IQGAP1, ARIH2, DCP1A, STAT5B, EED, CSPG5, SKIC2, APOE, ARF1, RHOV,
ACTB, CDC25B, SLC22A1, CACNG5, COMT, GLP2R, COL19A1, AFM, DAG1, AICDA, FERMT2, APOC2, KAT6A, COL4A6, PTK2B, CREB3, UBE2J1, BAX, PPP1R17, FGF20, ATP6V1D, CCDC33, HK3, KHDC4, CELF2,
FBXW4P1, ESRRA, FLOT1, BMP2K, METRN, ELOVL6, EGFR, HSD17B11, DHTKD1, GOSR2, AMPD3, EIF2D, CARMIL1, MUC1, MELK, DEPDC5, KIF14, CADM1, HAND2, GJB1, LSR, OXA1L, CADM4, TSPAN3, MIR9-1HG,
CALR, LAGE3, ARID5B, SOX11, CCHCR1, BABAM2, FCHSD2, ADCY2, ABCF1, ANPEP, MAP2K5, PLXNA1, CYB5R4, ADAP2, ANKRD36BP2, CXCR4, LYRM1, NUS1P3, ZNF862, CALM1, TCERG1, ABLIM1, CACNG4, ARHGAP28, GRAMD1C,
ICAM1, GP2, BTG3, EHMT1, MNAT1, CCDC40, ARSL, NUP62, CALCOCO1, GRN, COPS7A, CAMK2B, HCG4, INPP1, CCL5, RALA, CREB5, ATXN7L1, BNC1, CA12, CREB3L2, CSH1, ADAMTS2, EML3, CTRL,
EXOSC5, CD8A, COL5A1, BNIP3L, ADH5, HCN2, TWF2, GABRG2, PSPH, SPR, UFM1, ABCA5, TP53BP1, JADE2, ELF5, DUSP3, TMCO1, RECK, ASB1, CALM3, ATP4A, TBC1D9B, CSNK1G1, FAM163A, EVL,
C11orf71, ESRP2, CCT8, PRKCQ, ARID1A, COPZ2, CSTF1, COBL, FXYD5, RBM15B, HADHB, SORBS3, DAXX, GNPDA1, ARPP19, CDKL5, AP3S2, HFE, ZKSCAN5, SMNDC1, DKC1, PPAT, ACAP1, CES3, EPO
